Organism: Homo sapiens
Source: Harmonizome dataset LINCS L1000 CMAP Chemical Perturbation Consensus Signatures
Set type: small molecule perturbation
Association: gene-small molecule associations by differential expression of gene following small molecule perturbation
Measurement: gene expression by L1000 assay

Increased expression (349):
H3-3B, LBR, HBE1, FAT1, CLUHP3, PPP1R17, STX4, FOXA1, RBM4, PCDHB1, SFMBT1, COLEC12, NXPH3, PVT1, CST5, LIM2, NIT1, RAB21, CNDP2, PYCR1, ADAMTSL4, PDE1B, SMPD3, ZBTB24, LPP,
HRH3, SNX29, RAP1B, FDFT1, SLC16A6, FAM86C1P, FGF18, QSER1, CEACAM3, ASMTL-AS1, NDUFB2-AS1, ESR2, PSME4, SLC7A7, MB, CCL25, KIF5C, PI15, ROR2, CXCR1, DEDD, SPOP, AVPR2, MARCO, NPHP1,
EML3, PTGS2, C11orf21, GPR12, MAGEA12, DPEP2, GPR31, KSR1, H2AC14, NECAB3, QTRT2, ZNF654, TSPYL1, TTLL3, SNTA1, MAGEA10, CYP2F1, TOMM34, SLC7A4, WIF1, CACNG1, DUS2, RAB30, LFNG, LINC01565,
HIGD1B, LRRC36, MAP3K3, TRIM46, BECN1, DRD2, KRT19, MTHFR, PCDHGB5, REXO5, H3C1, CFAP45, AMHR2, B4GALT3, MAGEA3, SPIN2A, MAP3K12, HSF4, SLC1A6, SLC26A10P, UNKL, RNF41, RIMS2, RNFT2, GPR161,
ATXN2L, RPL13P5, TDRKH, GPR63, LYZ, LAMA1, TIMM22, AVP, METTL16, PDGFC, VEGFD, BMP5, HADHA, ZNF556, ADGRG6, N4BP2L2, CFD, PFDN2, SETD1A, REV3L, GFRA3, RPA1, LYZL6, DAP3, TYMP,
MPC2, RRP9, ACKR4, TP73, GRK1, UBP1, DISC1, HSPB7, EOLA1, POLR2D, ARRB2, FBXO22, OR2F2, SSTR4, MS4A5, DHX58, MBD5, PARP12, APOA4, TPPP3, FAM110D, SCUBE2, OR2F1, ADGRG1, FOXN1,
IFI35, EFS, ATXN8OS, HTR1D, S1PR2, TBC1D30, OBP2A, NUP107, LINC01260, CARD14, H2AC13, LPGAT1, TRIM14, ZNF562, ACR, DPH2, HYDIN, PYGO1, DNAAF8, GJA5, RHPN1-AS1, H2AC25, SNF8, VCX2, FKBP6,
CNOT2, KRT84, OR10H2, PDX1, LCN1, LOXL3, TTN, PTGER1, HLA-DRB6, MAP2K7, KRT4, GRIN2C, OR11A1, RAD52, PRPS1L1, ELN, FECH, BMPR2, MAP3K7, HPS1, ELOVL5, CDKL5, YWHAH-AS1, GRIA1, SMPD2,
ADPGK, DYNLT1, IFNW1, GTF2E1, SH3BP1, UPK3B, TNFRSF25, SLC11A1, HMGN1, KPNA1, TLX1, BEST1, SLC2A8, KIR2DS4, C1orf35, ALOX15, CELF1, JAG2, MRPL49, CEND1, HLA-DOA, CNOT1, MCM3AP-AS1, ALOX5, NFE2,
DCAF1, AIPL1, DNASE2B, SLC6A4, FAM76A, ARHGAP45, LYPD3, SKI, SEZ6L, CDC42SE1, GDF15, SAA3P, SUSD4, FKBP10, VGLL1, NOS1, SLC35B1, HRC, SHMT2, ADAMTS3, SLC5A7, ANXA9, TTC12, TGOLN2, WWC1,
WDR4, TMEM134, BMP4, INE1, INPP5A, RLN2, CBX8, H4C1, PAFAH2, TMEM97, CCIN, HLCS, SEMA4F, KIR2DL1, PRRC2C, RBM26, ALDH1A2, KIR3DL1, GHSR, BRWD1, FNDC8, ITGB1BP2, IL23A, HS2ST1, RASGRF1,
GARNL3, CCT2, MAFG, RAB5IF, SRCAP, SEMA7A, ADAM11, SLC22A14, PGC, HLA-DMA, KIR2DL4, POP1, GSTCD, DIXDC1, SRSF11, ADIPOR1, TMCO1, SRSF7, LGI2, ATP1B3, MTOR, XPO6, RSPH6A, RAB15, VIPR1,
SCGB1A1, SPON2, UPK2, NKX2-5, CDK8, POMZP3, GCM1, TSPO, NUP43, GAL3ST1, SLC49A3, ALDH3B2, H2BC17, PRR34, SCTR, MECOM, GPATCH4, GRM4, USB1, ZNF771, RAB17, CBS, S100A4, CHAD, CTF1,
NFKBIE, HDC, TSPAN32, CD1B, TRAF4, ADPRH, E2F4, PPP1R2, TNNI3, BTBD18, SOX1, HSPBAP1, MVD, CTLA4, C6orf15, SLC68A1, RAB3D, BRD7P3, SSX2IP, FEZ1, TRHR, OTOF, OR7A17, TMEM51

Decreased expression (218):
CDO1, KHDRBS3, CETP, JAG1, FAM32A, CD5L, TIMP3, KLF12, SMYD2, ADH6, RIMBP2, DNASE1L3, TRIB2, DGKI, PLPBP, NPY, CDK14, DEPP1, ZNF302, MMUT, IL18, DUSP22, UGT2B4, CDYL, SRPRB,
TTC1, MAP2K5, COX6B1, SLC10A1, UBA2, FAM13A, CYP4A11, VPREB1, PCF11, MASP2, MAP1S, LGR4, ABCA8, CLIP2, C1GALT1, SPP2, ADGRB3, SNAP91, CYP3A43, ARG1, DDT, PIH1D1, ST3GAL6, FYN, CYP3A5,
SLC43A1, ECM2, MYCBP, EPX, FAM110B, PAH, SLC34A1, CCND1, ACSM5, NVL, ATP5ME, PPP2R2B, RBM42, PRG2, ITM2C, USF2, TP53BP2, EXOC2, HTATSF1, CHST7, TMEM11, A2M, PLSCR4, TBCC, TNIP2,
RASSF2, KBTBD11, POLH, SYN3, SLC38A4, RAP2A, BBOX1, GLYAT, MCM4, DYNC1I2, ZNF444, SRSF5, QTMAN, FBXL2, CYP7B1, GPI, DHFR, PINK1, WDR1, CXCL9, OLAH, F13B, LYRM4, NKX2-2, PIN1,
PADI2, C1orf54, RGN, CHERP, HPD, CCL16, CHI3L1, MMP9, BEND5, BAG6, AOX1, TMEM260, APC, RAB6B, OTC, NDUFB7, RABIF, UBXN2B, RAB27B, TPX2, MAG, BATF3, A1CF, HAMP, PLEKHF2,
ERO1A, RNMT, ARSL, MARK4, MKKS, SCGB2A1, RPS27L, GIMAP5, PLA2G2D, CENPF, FBXO46, DHX32, LIPC, TTC33, MAFB, EFNB2, ANKRD46, APOC2, CCL21, F2R, CLDN5, FAIM, GPBP1L1, TBC1D2B, VNN1,
PLEKHO2, HYAL1, ZBTB38, XRCC4, FABP1, TNF, TENM4, FNBP1, EVI5, FAM174C, GGH, CLINT1, MAP7D3, AGT, IL7, LECT2, MPHOSPH10, SORT1, SULT2A1, RBM8A, SIGLEC15, RB1CC1, MEST, SATB2, AKR1C4,
FBXO34, TTYH1, CCDC90B, POU3F2, MKI67, COX6A1, IGSF6, PLS3, GPATCH1, GAS7, SLC1A3, TNFAIP8, ART4, SEC61G, PRSS8, NRG1, PCK1, TAF13, NSA2, ACSS3, SCARF1, SERPINB1, TTR, RGS19, LOC730101,
NADSYN1, PRPSAP2, ABCB11, CPN2, GLUD1, PURG, CAST, EIF3K, KIF1C, RAP1A, MARK1, CA2, TFEB, AHSG, G6PC1, FXYD6, RAB13, SNX7

Set: BRD-K03852663
